Gene set: CFP
Species: Homo sapiens
Database: Harmonizome dataset CM4AI KOLF21J CRISPRi Gene Perturbation Atlas
Description: complement factor properdin. This gene encodes a plasma glycoprotein that positively regulates the alternative complement pathway of the innate immune system. This protein binds to many microbial surfaces and apoptotic cells and stabilizes the C3- and C5-convertase enzyme complexes in a feedback loop that ultimately leads to formation of the membrane attack complex and lysis of the target cell. Mutations in this gene result in two forms of properdin deficiency, which results in high susceptibility to meningococcal infections. Multiple alternatively spliced variants, encoding the same protein, have been identified.[provided by RefSeq, Feb 2009] (NCBI Entrez Gene Database, 5199)
Set type: gene perturbation
Association: gene-gene perturbation associations by differential expression of gene A following perturbation of gene B
Measurement: gene expression by RNA-seq

Increased expression (231):
ITGA8, PAPOLB, MEOX2, LBP, RASD2, SPX, ARL14EPL, TPBGL, IL21R, RORC, CHIT1, OR2F1, TBC1D28, F7, ALOX15B, CDH22, CYP2D6, BTBD19, TMEM171, OR6B1, GOLGA6B, EPPIN, UPK1B, UPK1A, FNDC1,
MYADML2, NRROS, CSH2, RFPL3, HCRTR2, TAL1, MTTP, PAX6, GPR21, SLC22A13, XCL1, NEU4, HAS1, B3GNT3, TPRX1, UBE2NL, OPRL1, RNF39, SLC22A7, DNAH2, SGCG, CYP4B1, OXT, TREML1, ADAMTSL5,
CRH, TTLL8, CLEC5A, ACVRL1, CX3CR1, SOWAHB, OR1D2, TMEM121, ZC3H11B, TNS1-AS1, ASB4, FOXC1, LRTM3, CSF2, MOV10L1, BEST4, TMEM119, SAMD12, ASB9, SMPX, RHCG, CIMAP1D, H4C14, H3-7, GPRASP3,
CPHXL2, CFAP65, MCUB, UNC93A, VCX3B, PGA5, C7orf57, PARP3, PI15, SERPINA11, CABP4, FABP1, PON1, SLC35G5, HES7, CCDC116, P2RY2, SLC22A11, UTS2, MSX2, ULBP3, LGALS7B, LIPK, LIPF, TBX20,
ZNF98, PGBDF, RIIAD1, KLHDC1, DRD4, LMOD3, COX7B2, PLEKHN1, VWA3A, THBD, TTC16, TRIM55, TRIM50, APLNR, SLC14A2, GP2, ANKRD66, RASL11A, HPX, CPA2, CLEC4D, KLK7, KLK4, LYPD5, TSPAN16,
PCDHAC2, CASQ1, LAMB4, CNR2, GBX1, GBX2, RGS4, SLC38A8, SAMD5, HK3, EPHA5, SPHKAP, PRSS37, TMEM31, PRTN3, CISH, CTF1, CCDC154, AQP1, DES, FOSB, LPAR5, STOML3, MMP12, POU3F3,
SLC38A11, POTEE, PXT1, MT1A, TTC36, PSMA8, SSX3, IL17B, NEUROD1, SPINT4, ACOX2, TIGIT, PHOSPHO1, SMIM22, ACP4, C6orf52, ZNF529, APELA, VWC2, ITM2B, GOLGA6L7, FAM133A, GRAMD1C, LMTK1, NOSIP,
RNPEP, CMAS, SAMD8, MTNR1A, GLRA1, DUSP9, RASGRF1, GPR162, BEST2, DIS3, NKAPD1, TAC4, AFG3L2, TGM2, KCNMB1, SLC6A6, IQCN, AKAP1, ARHGEF19, RBP7, CFAP210, COMMD7, TRIM13, TSKS, CLEC2A,
ENTR1, CAMK1, LAS1L, MRPL13, FOXM1, SIRT7, PUS1, CBFA2T2, SAT1, EPB41L2, DAPK1, NSDHL, TMEM63B, POU3F1, FLRT1, GOLGA6L9, ZNF345, CLEC2L, MAN2A2, GAPDHS, INSYN2B, RTCB, CYB561A3, REEP4, ZIM3,
ICA1L, CD99, THAP6, EIF4EBP3, QPCT, EBAG9

Decreased expression (97):
- ADIRF (adipogenesis regulatory factor)
- P2RX3 (purinergic receptor P2X 3)
- PAQR9 (progestin and adipoQ receptor family member 9)
- NWD2 (NACHT and WD repeat domain containing 2)
- TMEM82 (transmembrane protein 82)
- ZAN (zonadhesin)
- GBA3 (glucosylceramidase beta 3 (gene/pseudogene))
- TMEM236 (transmembrane protein 236)
- TMOD4 (tropomodulin 4)
- EDN1 (endothelin 1)
- KY (kyphoscoliosis peptidase)
- SEMA3G (semaphorin 3G)
- SHE (Src homology 2 domain containing E)
- CYP2C19 (cytochrome P450 family 2 subfamily C member 19)
- PIK3R6 (phosphoinositide-3-kinase regulatory subunit 6)
- PLCZ1 (phospholipase C zeta 1)
- PTGER4 (prostaglandin E receptor 4)
- LMNTD1 (lamin tail domain containing 1)
- LDHC (lactate dehydrogenase C)
- PRDM1 (PR/SET domain 1)
- PSPN (persephin)
- F11 (coagulation factor XI)
- TTC29 (tetratricopeptide repeat domain 29)
- FAM167A (family with sequence similarity 167 member A)
- ANKRD42-DT (ANKRD42 divergent transcript)
- GPRC6A (G protein-coupled receptor class C group 6 member A)
- MFAP5 (microfibril associated protein 5)
- SDR42E2 (short chain dehydrogenase/reductase family 42E, member 2)
- RASSF10 (Ras association domain family member 10)
- NT5C1B (5'-nucleotidase, cytosolic IB)
- TPTE2 (transmembrane phosphoinositide 3-phosphatase and tensin homolog 2)
- SHC2 (SHC adaptor protein 2)
- C11orf16 (chromosome 11 open reading frame 16)
- HRH4 (histamine receptor H4)
- ARHGAP30 (Rho GTPase activating protein 30)
- GTF2IRD2B (GTF2I repeat domain containing 2B)
- SNAP91 (synaptosome associated protein 91)
- RHOU (ras homolog family member U)
- H2BC18 (H2B clustered histone 18)
- ATP2C2 (ATPase secretory pathway Ca2+ transporting 2)
- H4C13 (H4 clustered histone 13)
- CIAO3 (cytosolic iron-sulfur assembly component 3)
- RAB3GAP2 (RAB3 GTPase activating non-catalytic protein subunit 2)
- NDUFB10 (NADH:ubiquinone oxidoreductase subunit B10)
- CGNL1 (cingulin like 1)
- TSPAN10 (tetraspanin 10)
- ARHGEF10 (Rho guanine nucleotide exchange factor 10)
- ARHGEF2 (Rho/Rac guanine nucleotide exchange factor 2)
- C19orf44 (chromosome 19 open reading frame 44)
- GNA14 (G protein subunit alpha 14)
- ACAP2 (ArfGAP with coiled-coil, ankyrin repeat and PH domains 2)
- TINCR (TINCR ubiquitin domain containing)
- ALK (ALK receptor tyrosine kinase)
- PCDH19 (protocadherin 19)
- ICAM1 (intercellular adhesion molecule 1)
- ZNF688 (zinc finger protein 688)
- RPAP2 (RNA polymerase II associated protein 2)
- TMEM276 (transmembrane protein 276)
- ATP6V0E2 (ATPase H+ transporting V0 subunit e2)
- PCNP (PEST proteolytic signal containing nuclear protein)
- PDE4B (phosphodiesterase 4B)
- MYT1L (myelin transcription factor 1 like)
- PSPH (phosphoserine phosphatase)
- FBLN5 (fibulin 5)
- SELENOF (selenoprotein F)
- FLII (FLII actin remodeling protein)
- HADHA (hydroxyacyl-CoA dehydrogenase trifunctional multienzyme complex subunit alpha)
- C1orf53 (chromosome 1 open reading frame 53)
- FAT1 (FAT atypical cadherin 1)
- GHDC (GH3 domain containing)
- RPS27 (ribosomal protein S27)
- XAB2 (XPA binding protein 2)
- ARFGAP1 (ARF GTPase activating protein 1)
- C19orf33 (chromosome 19 open reading frame 33)
- EPB41L4A (erythrocyte membrane protein band 4.1 like 4A)
- USP2 (ubiquitin specific peptidase 2)
- ARLN (allregulin)
- KIAA0586 (KIAA0586)
- DOP1B (DOP1 leucine zipper like protein B)
- ANO1 (anoctamin 1)
- SAMD4A (sterile alpha motif domain containing 4A)
- GNG2 (G protein subunit gamma 2)
- MAP4K3 (mitogen-activated protein kinase kinase kinase kinase 3)
- MTCL3 (MTCL family member 3)
- IREB2 (iron responsive element binding protein 2)
- MDFIC (MyoD family inhibitor domain containing)
- FRRS1 (ferric chelate reductase 1)
- LOXL1 (lysyl oxidase like 1)
- ZFP90 (ZFP90 zinc finger protein)
- GRIK2 (glutamate ionotropic receptor kainate type subunit 2)
- PPCS (phosphopantothenoylcysteine synthetase)
- CCDC14 (coiled-coil domain containing 14)
- SARS1 (seryl-tRNA synthetase 1)
- TCEANC2 (transcription elongation factor A N-terminal and central domain containing 2)
- GPR75-ASB3 (GPR75-ASB3 readthrough)
- ZPR1 (ZPR1 zinc finger)
- ZCCHC2 (zinc finger CCHC-type containing 2)
